Organism: Homo sapiens
Source: Enrichr library Drug Perturbations from GEO
Set type: genes differentially expressed after treatment with a drug or compound
Resource: http://www.ncbi.nlm.nih.gov/geo/

Up-regulated or higher (326):
ACLY ACTA1 ACTA2 ADAMTS1 ADIRF AKAP8L ALKBH2 ALKBH6 ANKRA2 ANKRD49 ANXA2R AP3B2 APOE AQP3 ATOSA ATP2B1-AS1 ATP5MK AXIN2 BAMBI BCL6 BIN3 BLZF1 BMS1P1 BOLA1 BSDC1
BST2 BTG1 BTG2 C14orf93 C1orf162 C9orf152 CA2 CATSPERG CCNO CD14 CD27-AS1 CDC42EP4 CDIPT CDK2AP2 CDK9 CDKN1B CDO1 CDR2 CEL CFAP119 CHCHD7 CHKB CHMP1B CITED4 CKB
CLP1 CRABP2 CREBRF CREG1 CRISPLD2 CSRNP2 CST6 CTSB CTSL CTSV CXCR4 CYP1B1 CYP26B1 DDIT3 DDIT4L DECR1 DEDD2 DHDH DLL1 DLX3 DMWD DRC10 DUSP19 DUSP28 E2F2
E2F3 EGR1 EGR2 EIF2B2 ENO3 EPB41L4A-AS2 EPHA4 EPHX1 EPOP FAM90A1 FBRS FBXL12 FBXL6 FBXO8 FKBP14 FOS FOSB FOXC1 FOXL2NB FOXO4 FOXQ1 FRAT2 FUCA1 GADD45B GADD45G
GANAB GFI1 GFPT2 GGT1 GINM1 GINS4 GJB2 GLDC GNRH1 GPAA1 GPS2 GRN GRPEL1 GSTM3 GSTT2 GSTT2B GTF2B H2AC17 H2AC18 H2AC19 H2AC20 H2AC25 H2AC4 H2AC6 H2AC8
H2AJ H2BC21 H2BC8 H3C10 H3C11 H3C2 H3C4 H3C7 H4C14 H4C5 H4C8 HAND1 HBP1 HDIP1 HES6 HIRIP3 HLA-A HLA-DMA HLA-E HOXA5 HOXB7 HOXC9 HSD17B6 HSD17B7 HSPB8
IBA57 ID2 IDH1 IFI6 IFITM1 IGFBP2 IGFBP5 IGFLR1 INSM2 IRF3 ITPKA IVNS1ABP JSRP1 KATNB1 KCTD13 KDM5B KHDC1 KIFC2 KLF9 KLHL28 LEF1 LMOD3 LOC100128288 LRATD2 LRPAP1
LRRC8A LRRFIP1 LSMEM1 MAFB MAGT1 MAP1LC3B MCOLN1 MED19 MEF2D METTL25B MFGE8 MFSD11 MGARP MICB MMD MSX1 MXD1 MXD4 MYB MYDGF MYLIP NARF NAT9 NCKAP5L NDRG1
NDUFA2 NDUFA7 NEU1 NEUROG2 NFE2L1 NKX3-2 NMB NPW NR2F1 NXF1 OR2B6 OVGP1 P3H1 PAN2 PCED1A PDCD4-AS1 PDIA6 PGD PHETA1 PIGT PIM2 PIMREG PNP POLR2A PPP3CA-DT
PRDM8 RAET1G RAET1L RASD1 RGCC RGS16 RGS2 RHBDD2 RHBDF1 RN7SK RNA18S5 RNA28S5 RNA5S9 RNASEK RND1 RNF122 RNU1-1 RNU1-28P RNU1-3 RNU4-1 RNU4-2 RNU6-1 RNU6-15P RNVU1-18 RNVU1-7
RPIA RRAGA RSPRY1 RSRP1 RXRB SAT1 SDC4 SDF4 SECISBP2 SH3BP5L SHISA2 SIX4 SIX5 SLC16A10 SLC30A3 SLC35D3 SLC41A1 SLC4A11 SLC71A3P SLU7 SMIM14 SMIM19 SNHG9 SNORD110 SNORD13
SNORD22 SNORD31 SNORD35B SNORD3A SNORD3C SNORD3D SOX4 SOX8 SOX9 SP2 SPINT2 SSTR2 STK35 TBX2 TCHH TENT5A TENT5C TFPI2 TGFB3 THAP10 TLCD1 TMEM106A TMEM158 TNFRSF10D TP53I13
TP53INP2 TRAPPC14 TRAPPC6A TRIM8 TUBB3 U2AF1L4 UBE3B ULBP1 ULBP2 USP11 USP49 VASN VMA22 VPREB3 VWCE WDR46 YPEL1 YPEL5 YRDC ZCCHC12 ZFP36 ZIC2 ZMYND15 ZNF425 ZNF486
ZNF786

Down-regulated or lower (274):
AARS1, ABCE1, ACTR10, ADSL, AMY1C, ANKLE2, ANKRD1, ANLN, ARHGEF10, ATF6, ATIC, ATP5F1A, ATP5MJ, ATP5PO, BAIAP2L2, BCAR3, BCAT1, BCKDK, BNIP3, BOD1, BTBD2, BTBD6, CALM1, CANT1, CARD10,
CARM1, CAV1, CCDC9B, CCN1, CCNB1, CCNB2, CCND1, CCT2, CCT3, CDK4, CENPE, CENPF, CENPW, CEP20, CHLSN, CLIC1, COMMD2, COMMD7, COPS5, CORO1C, COX5A, CSE1L, CSRP1, CTPS1, DCBLD2,
DDX1, DEK, DHX16, DKC1, DKK1, DNAJB1, DNAJC7, DNMT1, DRG1, DTD1, DUSP12, DYNC2I2, DYNLT2B, EIF3E, EIF3M, ELL2, EMG1, EML4, EMP1, EP400, EPRS1, ESD, EXOSC3, EXOSC9, EZR,
FAAP100, FAM167A, FAM50A, FBL, FIBP, FLNB, FLNC, GALK1, GARS1, GEMIN4, GLRX3, GMFB, GMPS, GNB1, GPX8, GSTO1, GTF2E2, GTF2F2, GTF3C2, GTF3C3, H1-0, H4C3, HARS2, HAUS7, HDDC2,
HEATR1, HNRNPA0, HNRNPA1P10, HNRNPA1P33, HNRNPD, HNRNPR, HSPA8, ICMT, ID3, IFI44, IMPDH2, JUND, KCTD20, KIF11, KIF20B, KPNA3, KPNB1, KRT19, KRT80, LAMTOR1, LDHA, LMNB2, LOC644936, LSM10, LSM14A,
LSM2, MALSU1, MAP4K2, MAPRE1, MARS1, METTL5, MMADHC, MRFAP1, MRPL1, MRPL12, MRPL16, MRPL20, MRPL21, MRPL22, MRPL23, MRPL24, MRPL3, MRPL54, MRPL58, MRPS17, MTHFS, MYG1, NBN, NDUFA12, NDUFA8,
NDUFA9, NDUFAB1, NDUFS4, NDUFV2, NECAP1, NHP2, NOL7, NSMCE4A, NUP85, ODC1, PAFAH1B1, PAFAH1B3, PALS1, PARL, PATL1, PCMT1, PDCD2L, PDXK, PFAS, PHB1, PIGY, PMPCB, POLA2, PPP1CC, PRELID1,
PRPF8, PRRC1, PSMB1, PSMD14, PSMD6, PSMG1, PSMG2, PTBP3, PTPN11, PUS7, PWP1, R3HDM4, RAB10, RAB11A, RAB3IL1, RABGGTB, RAD23B, RARS1, RASIP1, RBIS, RBM14, RBM25, RBMX, REEP5, REXO4,
RPL17, RPL21, RPL21P28, RPL22, RPL23, RPL27A, RPL35A, RPL39L, RPL5, RPL7A, RPS14, RPS25, RPS4X, RPS6, RPS6KA4, RPS7, RRP15, RTCA, SAMM50, SDHAF2, SEPTIN9, SERBP1, SERPINE1, SET, SKIC8,
SMARCB1, SMS, SNRPA1, SNRPB, SNRPF, SPIRE1, SPTAN1, SRP19, SRP68, SRRD, SRSF6, SRSF9, SSBP1, SSR1, SYDE1, SYNCRIP, TACO1, THBS1, THBS2, TMBIM4, TMEM126A, TMEM14B, TMEM177, TMEM184B, TMEM209,
TMEM216, TNFRSF12A, TNFRSF1A, TNS3, TOMM20, TOR4A, TRAPPC3, TRIP13, TSLIG3A, TUBB, UAP1, UBE3C, UQCC2, UTP11, VCP, VDAC3, VEZF1, VPS29, WDR18, WDR54, XRCC5, YTHDF1, ZNHIT6, ZW10

Gene list: doxorubicin DB00997 human GSE58074 sample 3180
Study: GSE58074
